Organism: Homo sapiens
Source: Enrichr library LINCS L1000 Chem Pert
Set type: genes differentially expressed after treatment with a drug or compound
Resource: https://clue.io/

Up-regulated or higher (44):
AKR1C2, BCL6, C3, CCN2, CCNG2, CD9, CDK14, CRIP1, CYP1B1, EIF2S3, ENPP2, FBN2, FOXO3, GARRE1, GDF15, HCK, HMGB2, HNMT, IL17RB, IL6, LGALS3, MS4A1, MTSS1, NIBAN1, NPIPB3,
NR3C1, NT5DC2, PCLAF, PDE4B, PSD3, PTN, RUBCNL, S100P, SCGB1D2, SCGB2A1, SERPINA3, SPOCK1, TBC1D9, TGIF1, TIAM1, TRBC1, VAV3, WASHC4, XYLT1

Down-regulated or lower (22):
LAPTM4B, C4BPA, CDC25A, S100A2, PCP4, BST2, SNX11, HOPX, DHCR24, C6orf62, LAMP3, PROM1, SPINK2, RRS1, FAM30A, PEA15, LCN2, DNAJB1, RBP1, TSPAN13, CALML3, PAEP

Set: LJP006 SKBR3 3H-AZD-8055-3.33
